Organism: Mus musculus
Source: Enrichr library RNAseq Automatic GEO Signatures Mouse
Set type: genes differentially expressed between conditions of a GEO RNA-seq study

Up-regulated or higher (250):
A4galt, Abcg2, Ace, Actg1, Adcy7, Adgrg6, Adgrl2, Afap1l2, Amot, Ano6, Anxa1, Anxa2, App, Arhgdib, Arid3a, Ass1, Atosa, B4galt1, Bcor, Bhlhe40, Capn2, Card10, Ccdc184, Cd200, Cd47,
Cdcp1, Cdh3, Cdh5, Cdkn1c, Cercam, Cers6, Cgnl1, Chsy1, Cited2, Cnn2, Cobll1, Col4a1, Col4a2, Coro2a, Creb3l2, Crip1, Csf1, Csf1r, Csrp1, Ctdspl, Ctr9, Cyb5r3, D630045J12Rik, Dag1, Dlg3,
Dsc2, Dsp, Dstn, Dusp4, Dysf, Edem2, Efhd2, Egfr, Ehd1, Endod1, Epha1, Fam117a, Fam89a, Fbxw9, Fdft1, Fermt1, Fhod1, Fignl2, Fkbp9, Flnb, Fmnl1, Fndc3b, Folr1, Foxo4, Frmd6,
Frmpd1, Fut8, Fzd5, Rgs16, Gfod1, Gm6325, Gnao1, Gpc1, Gsn, Hmcn2, Homer2, Hr, Hs3st1, Hspb1, Hspg2, Htr1d, Irs3, Itga7, Itgb3, Itgb5, Itpripl2, Jade3, Klf6, Klf8, Krt18,
Krt19, Krt7, Krt8, Lama5, Lamb1, Lamc2, Ldlr, Lgals1, Lgals3, Lhfpl2, Limk2, Lmna, Lrrc8c, Lsp1, Maml3, Man1a, Man1c1, Map1b, Map3k20, Mapkapk3, Marcks, Mast2, Mest, Mfsd2a, Mgll,
Mical2, Mmp9, Msn, Mt2, Mtcl1, Mtus1, Mvp, Myadm, Mycn, Myo1b, Myo1c, Myof, Nav1, Nek6, Niban2, Npepps, Nrk, Nuak1, Numbl, Nxf7, Osbpl3, P4hb, Pacsin2, Pakap, Palld,
Papss2, Pawr, Pcgf5, Pdgfb, Pdia6, Pdlim2, Pdlim5, Pecam1, Phactr1, Phldb2, Pik3cb, Pkdcc, Pla2g7, Plac1, Plekha6, Plekhg2, Plekhh1, Plin2, Pltp, Pmepa1, Podxl, Pramel13, Prrg4, Prss12, Ptpn13,
Ptpn21, Pttg1ip, Pvr, Pxn, Qpct, Rab15, Rap2a, Rassf8, Rb1, Rdh10, Rgs5, Rhou, Rhox6, Rhox9, Rnpep, Rusc2, S100a10, Sat1, Sct, Sdc1, Sec24d, Sema3e, Sema6a, Serpinb9b, Serpinb9c,
Serpinb9e, Serpinb9f, Serpine1, Sfn, Sgms1, Sh3pxd2a, Shroom1, Sin3b, Slc12a2, Slc25a24, Slc38a3, Slc4a11, Slco2a1, Slco4a1, Snx24, Snx30, Snx33, Sorbs1, Srgap3, Ssh1, Syngr1, Tfpi, Tgm2, Thbd, Timp3,
Tjp2, Tmcc3, Tmsb10, Tmsb4x, Tns3, Tns4, Tpm1, Tpm2, Tpm4, Trpv2, Tsku, Tspan9, Tubb2b, Tulp1, Ube2h, Ugp2, Usp47, Utrn, Vat1, Vcl, Vdr, Vgf, Wnt7a, Wwc2, Zyx

Down-regulated or lower (250):
2410002F23Rik, Abhd12, Abr, Abtb3, Acaa2, Acsl6, Adamts7, Adamts9, Adgre5, Adgrg1, Adrb3, Ak4, Akain1, Akap17b, Alg13, Apcdd1, Apobec3, Arhgap18, Arrb1, B2m, B3glct, B4galnt3, Bckdhb, Bmp4, Bzw1,
Cacng7, Calca, Camk1d, Casz1, Cbfa2t3, Ccdc3, Ccdc77, Cd37, Cd84, Cdc14b, Cemip2, Chac1, Chchd10, Chd7, Clmn, Cnnm4, Cpm, Ctbp2, Cyb5r2, Cyp26a1, D330020A13Rik, Dcaf12l1, Ddah1, Dglucy, Dnajc6,
Dnmt1, Duox2, Dusp6, Ears2, Elf5, Entpd3, Eomes, Epb41l2, Ets2, Etv4, Exoc6, Extl1, Fabp5, Fam111a, Farp1, Fbp2, Fbxo21, Fgd1, Fndc5, Gabbr2, Gadd45a, Galnt12, Gata4, Gch1, Gk,
Gm6166, Gng2, Gnl3l, Got1, Gpnmb, Gpx3, Gripap1, Gsto1, Hace1, Hbegf, Hexb, Hibch, Hmga1, Hmga2, Hmgxb4, Hpcal4, Hs3st3a1, Hs3st3b1, Hsph1, Id2, Ift46, Inpp1, Itga1, Jak2, Jarid2,
Kat6b, Kcnf1, Kctd15, Kdm5a, Kdr, Kif21b, Klhl36, Krt20, Laptm5, Lclat1, Lix1l, Lmo2, Lnx1, Lpar1, Lpcat1, Lratd2, Map1a, Map2, Map4k3, Matn2, Mcm3, Mcm5, Meaf6, Mfge8, Mmp28,
Mthfd1l, Mybl2, Myrf, Nacc1, Naf1, Nars1, Nfatc2ip, Ninl, Nlrc3, Nmnat2, Notch4, Nova2, Nr0b1, Nrarp, Nrp2, Oaz2, Osgin1, Otud1, Oxct1, Pabpc4, Patl2, Pbx3, Pccb, Pcdh1, Pcnx2,
Pcsk6, Pcx, Pde3b, Pdk1, Phf19, Plcg1, Plcl1, Plpp3, Pou3f1, Ppm1b, Psors1c2, Psph, Pxylp1, Pycr1, Rab31, Rab6b, Rars1, Rbm38, Rbpms2, Reep6, Ren1, Rmi1, Rnf145, Rnf149, Robo4,
Rps6ka2, Rps6ka5, Rraga, Sema5a, Sh3pxd2b, Shank3, Shmt2, Shroom3, Sipa1l1, Ska2, Skap2, Slamf9, Slc12a7, Slc16a5, Slc16a6, Slc1a5, Slc25a5, Slc29a1, Slc35f2, Slc35g1, Slc6a3, Slc7a7, Smad6, Socs2, Sorl1,
Sox2, Sox21, Spred1, Spry2, Spsb4, Srgap1, Stard8, Stc2, Stim2, T, Tbx18, Tcf19, Tet1, Tmem181a, Tmem181b-ps, Tmem186, Tmem50b, Tmem64, Tnnt1, Tnrc6c, Trim24, Trim71, Tspyl4, Ttc39b, Ubash3b,
Ubfd1, Ung, Upp1, Utf1, Vegfa, Wars1, Wdr76, Wnk3, Wnt6, Wnt7b, Zcchc12, Zcchc2, Zfp287, Zfp382, Zfp42, Zfp518b, Zfp532, Zfp7, Zfp710, Zfp936, Zfp984, Zfpm1, Zic2, Zic3, Zyg11a

Gene set: Esrrb Extraembryonic Ectoderm Primordial GSE123362 1
Study: GSE123362
